# AA-49-BD04_1uM

Organism: Homo sapiens
Source: Harmonizome dataset NIBR DRUG-seq U2OS MoA Box Gene Expression Profiles
Set type: drug perturbation
Association: gene-drug perturbation associations by differential expression of gene following drug perturbation
Measurement: gene expression by RNA-seq

Dose=1uM, Purvalanol A, CDK1/Cyclin B Inhibitors;Dual-Specificity Tyrosine-(Y)-Phosphorylation Regulated Kinase (DYRK) Inhibitors;CDK2/Cyclin A Inhibitors;CDK4/Cyclin D1 Inhibitors;CDK2/Cyclin E Inhibitors;CDK5 Inhibitors targeting CHUK, CCNA1, CCNB2, CCNE2, CCNB3 (Novartis, 456214)

Increased expression (20):
RPL35, KRT18, RPLP2, TMSB10, MRPL41, PHPT1, RPS21, ELOB, CCNI, UQCR10, HSD17B10, LSM7, POLR2L, RPS15, FAU, CENPX, NDUFA11, SLC3A2, POLR2I, AKR1A1

Decreased expression (1):
- NFKBIA (NFKB inhibitor alpha)

Link: https://pubchem.ncbi.nlm.nih.gov/compound/456214
